Organism: Homo sapiens
Source: Enrichr library LINCS L1000 Chem Pert
Set type: genes differentially expressed after treatment with a drug or compound
Resource: https://clue.io/

Up-regulated or higher (144):
- AASS (aminoadipate-semialdehyde synthase)
- ABCA1 (ATP binding cassette subfamily A member 1)
- ACAN (aggrecan)
- ACAP1 (ArfGAP with coiled-coil, ankyrin repeat and PH domains 1)
- ADCYAP1 (adenylate cyclase activating polypeptide 1)
- ADH5 (alcohol dehydrogenase 5 (class III), chi polypeptide)
- AFP (alpha fetoprotein)
- AGO2 (argonaute RISC catalytic component 2)
- AK2 (adenylate kinase 2)
- AKAP8L (A-kinase anchoring protein 8 like)
- ALDOB (aldolase, fructose-bisphosphate B)
- AMOT (angiomotin)
- AMT (aminomethyltransferase)
- AMZ2 (archaelysin family metallopeptidase 2)
- ANGPT2 (angiopoietin 2)
- ANGPTL2 (angiopoietin like 2)
- ANKRA2 (ankyrin repeat family A member 2)
- ANKRD12 (ankyrin repeat domain 12)
- ANKRD17 (ankyrin repeat domain 17)
- ANXA11 (annexin A11)
- AP2S1 (adaptor related protein complex 2 subunit sigma 1)
- APOA1 (apolipoprotein A1)
- APOE (apolipoprotein E)
- ARID1A (AT-rich interaction domain 1A)
- ASB4 (ankyrin repeat and SOCS box containing 4)
- ATOX1 (antioxidant 1 copper chaperone)
- ATP1A1 (ATPase Na+/K+ transporting subunit alpha 1)
- ATP6V1E1 (ATPase H+ transporting V1 subunit E1)
- AURKA (aurora kinase A)
- B3GNT1
- BAP1 (BRCA1 associated deubiquitinase 1)
- BAZ2A (bromodomain adjacent to zinc finger domain 2A)
- BCAN (brevican)
- BNC2 (basonuclin zinc finger protein 2)
- BUB1 (BUB1 mitotic checkpoint serine/threonine kinase)
- C11ORF48
- C6orf62 (chromosome 6 open reading frame 62)
- CACNA1D (calcium voltage-gated channel subunit alpha1 D)
- CARD9 (caspase recruitment domain family member 9)
- CASKIN2 (CASK interacting protein 2)
- CASQ1 (calsequestrin 1)
- CCDC6 (coiled-coil domain containing 6)
- CCL25 (C-C motif chemokine ligand 25)
- CD81 (CD81 molecule)
- CD93 (CD93 molecule)
- CDC40 (cell division cycle 40)
- CDC42 (cell division cycle 42)
- CDH15 (cadherin 15)
- CDHR1 (cadherin related family member 1)
- CEACAM1 (CEA cell adhesion molecule 1)
- CFH (complement factor H)
- CHD1L (chromodomain helicase DNA binding protein 1 like)
- CHI3L1 (chitinase 3 like 1)
- CLN3 (CLN3 lysosomal/endosomal transmembrane protein, battenin)
- COL1A1 (collagen type I alpha 1 chain)
- CPB2 (carboxypeptidase B2)
- CPPED1 (calcineurin like phosphoesterase domain containing 1)
- CRHR1 (corticotropin releasing hormone receptor 1)
- CRKL (CRK like proto-oncogene, adaptor protein)
- CTBP1 (C-terminal binding protein 1)
- CTF1 (cardiotrophin 1)
- CUL4B (cullin 4B)
- CYLD (CYLD lysine 63 deubiquitinase)
- CYP2R1 (cytochrome P450 family 2 subfamily R member 1)
- DDX18 (DEAD-box helicase 18)
- DDX28 (DEAD-box helicase 28)
- DERA (deoxyribose-phosphate aldolase)
- DLEU2 (deleted in lymphocytic leukemia 2)
- DPM2 (dolichyl-phosphate mannosyltransferase subunit 2, regulatory)
- DPT (dermatopontin)
- DTL (denticleless E3 ubiquitin protein ligase adapter)
- DTNB (dystrobrevin beta)
- DYNC1LI1 (dynein cytoplasmic 1 light intermediate chain 1)
- DYNLT1 (dynein light chain Tctex-type 1)
- E2F2 (E2F transcription factor 2)
- EDEM3 (ER degradation enhancing alpha-mannosidase like protein 3)
- ELAC2 (elaC ribonuclease Z 2)
- EP300 (EP300 lysine acetyltransferase)
- ERC2 (ELKS/RAB6-interacting/CAST family member 2)
- ERG (ETS transcription factor ERG)
- ERGIC3 (ERGIC and golgi 3)
- ERLIN1 (ER lipid raft associated 1)
- EXOG (exo/endonuclease G)
- EZH1 (enhancer of zeste 1 polycomb repressive complex 2 subunit)
- F13B (coagulation factor XIII B chain)
- FAM234B (family with sequence similarity 234 member B)
- FAM53C (family with sequence similarity 53 member C)
- FANCL (FA complementation group L)
- FBL (fibrillarin rRNA 2'-O-methyltransferase)
- FGF23 (fibroblast growth factor 23)
- FN1 (fibronectin 1)
- FUT1 (fucosyltransferase 1 (H blood group))
- GALR2 (galanin receptor 2)
- GAPDH (glyceraldehyde-3-phosphate dehydrogenase)
- GAS2 (growth arrest specific 2)
- GNAS (GNAS complex locus)
- GULP1 (GULP PTB domain containing engulfment adaptor 1)
- HADHA (hydroxyacyl-CoA dehydrogenase trifunctional multienzyme complex subunit alpha)
- HFE (homeostatic iron regulator)
- HLTF (helicase like transcription factor)
- HNF4G (hepatocyte nuclear factor 4 gamma)
- HNRNPDL (heterogeneous nuclear ribonucleoprotein D like)
- HNRNPH2 (heterogeneous nuclear ribonucleoprotein H2)
- HOMER2 (homer scaffold protein 2)
- IGHM (immunoglobulin heavy constant mu)
- INSRR (insulin receptor related receptor)
- KANSL1L (KAT8 regulatory NSL complex subunit 1 like)
- LAP3 (leucine aminopeptidase 3)
- LOX (lysyl oxidase)
- MAGEB2 (MAGE family member B2)
- MARCKS (myristoylated alanine rich protein kinase C substrate)
- MPIG6B (megakaryocyte and platelet inhibitory receptor G6b)
- MTHFD2 (methylenetetrahydrofolate dehydrogenase (NADP+ dependent) 2, methenyltetrahydrofolate cyclohydrolase)
- OSBPL3 (oxysterol binding protein like 3)
- PGRMC1 (progesterone receptor membrane component 1)
- PHGDH (phosphoglycerate dehydrogenase)
- PKP3 (plakophilin 3)
- PLXDC1 (plexin domain containing 1)
- PLXNA1 (plexin A1)
- PMM2 (phosphomannomutase 2)
- PNLIPRP2 (pancreatic lipase related protein 2 (gene/pseudogene))
- PSIP1 (PC4 and SRSF1 interacting protein 1)
- PTK2B (protein tyrosine kinase 2 beta)
- RGS5 (regulator of G protein signaling 5)
- RNGTT (RNA guanylyltransferase and 5'-phosphatase)
- SBSPON (somatomedin B and thrombospondin type 1 domain containing)
- SIKE1 (suppressor of IKBKE 1)
- SMC1A (structural maintenance of chromosomes 1A)
- SMNDC1 (survival motor neuron domain containing 1)
- SOX11 (SRY-box transcription factor 11)
- SPACA9 (sperm acrosome associated 9)
- SYNGR3 (synaptogyrin 3)
- SZRD1 (SUZ RNA binding domain containing 1)
- TAF1D (TATA-box binding protein associated factor, RNA polymerase I subunit D)
- TAF6 (TATA-box binding protein associated factor 6)
- TBC1D9B (TBC1 domain family member 9B)
- TBXA2R (thromboxane A2 receptor)
- TFDP2 (transcription factor Dp-2)
- TKFC (triokinase and FMN cyclase)
- TMEM258 (transmembrane protein 258)
- UBE2C (ubiquitin conjugating enzyme E2 C)
- UBQLN2 (ubiquilin 2)
- WASHC3 (WASH complex subunit 3)
- ZBTB35 (zinc finger and BTB domain containing 35)

Down-regulated or lower (128):
MYL9, AOX1, ZSCAN12, COIL, SYNRG, CADM4, NUMA1, ACOX1, HESX1, FXYD6, CES3, AP2B1, ALPG, APOOL, NPRL2, ADK, CASP10, DIMT1, CLINT1, COL4A3, STAMBP, CAMLG, DPF2, SPAG7, SHC1,
LSR, ARFIP1, CACNB2, AFF1, ZNHIT2, CALHM2, FERMT2, SNX11, ZNF768, CD80, CALU, KYAT3, BLOC1S1, TACC2, B4GALT1, WSB1, ZNF783, ATP2B1, CTTN, ATP6V1D, GRK3, NPRL3, ALDH7A1, PPIA, FCER2,
H2BC8, KIAA0513, ACSBG1, IGFALS, KCNK15, AURKA, ABHD2, PIP4K2A, COCH, ERVMER34-1, GAPDH, COPZ1, GDPD5, TMEM106C, GPR161, INTS3, CLDN18, ASMT, CDC14B, ZNHIT6, LHCGR, MTCL1, HFE, APRT, ATP2A3,
ADAM5, NRP1, CALM1, RUVBL1, ALG12, OGFOD3, ARHGAP35, IL22RA1, IFT122, BAIAP2, WDR83OS, ADAMTS8, CCDC40, PSMG1, NUP133, FBXO11, ZNF79, NRSN2, DVL2, GFPT1, HNRNPL, CACNB1, UGDH, ALPL, IFT74,
BHLHE40, ZSCAN16, RETREG2, IDH2, EFCAB14, TRIM2, FZD1, TRAPPC6A, CTSE, PPFIBP2, KIAA0509, ADCY9, IMPG2, IDH1, CD164, LINC01565, CHIC2, CCDC33, ASCL3, DUSP3, GABRP, BRD4, TOR1AIP1, ZZEF1, BLNK,
GRM4, EIF1, NRAS

Gene set: CPC006 PC3 24H-15-deoxy-?12,14-prostaglandin j2-10.0
